Organism: Homo sapiens
Source: Harmonizome dataset LINCS L1000 CMAP Chemical Perturbation Consensus Signatures
Set type: small molecule perturbation
Association: gene-small molecule associations by differential expression of gene following small molecule perturbation
Measurement: gene expression by L1000 assay

Increased expression (52):
- STAT5B (signal transducer and activator of transcription 5B)
- CCT4 (chaperonin containing TCP1 subunit 4)
- TXNDC9 (thioredoxin domain containing 9)
- DPYS (dihydropyrimidinase)
- CARMIL1 (capping protein regulator and myosin 1 linker 1)
- MNAT1 (MNAT1 component of CDK activating kinase)
- SLC22A2 (solute carrier family 22 member 2)
- GPR88 (G protein-coupled receptor 88)
- CYP4A11 (cytochrome P450 family 4 subfamily A member 11)
- ASS1 (argininosuccinate synthase 1)
- THAP11 (THAP domain containing 11)
- CD180 (CD180 molecule)
- LNPEP (leucyl and cystinyl aminopeptidase)
- ZNF132 (zinc finger protein 132)
- TMEM131 (transmembrane protein 131)
- PTDSS1 (phosphatidylserine synthase 1)
- EIF3E (eukaryotic translation initiation factor 3 subunit E)
- MAP9 (microtubule associated protein 9)
- CCDC181 (coiled-coil domain containing 181)
- ULK4 (unc-51 like kinase 4)
- SIX3 (SIX homeobox 3)
- DRD2 (dopamine receptor D2)
- BBOX1 (gamma-butyrobetaine hydroxylase 1)
- KRT19 (keratin 19)
- SKIL (SKI like proto-oncogene)
- MGAT2 (alpha-1,6-mannosyl-glycoprotein 2-beta-N-acetylglucosaminyltransferase)
- AFF4 (ALF transcription elongation factor 4)
- PENK (proenkephalin)
- SSR2 (signal sequence receptor subunit 2)
- GASK1B (golgi associated kinase 1B)
- IFT46 (intraflagellar transport 46)
- PLSCR3 (phospholipid scramblase 3)
- ISYNA1 (inositol-3-phosphate synthase 1)
- SLPI (secretory leukocyte peptidase inhibitor)
- RASAL2 (RAS protein activator like 2)
- CELF3 (CUGBP Elav-like family member 3)
- OR2W1 (olfactory receptor family 2 subfamily W member 1)
- GLYAT (glycine-N-acyltransferase)
- TRIM38 (tripartite motif containing 38)
- DLGAP2 (DLG associated protein 2)
- S1PR1 (sphingosine-1-phosphate receptor 1)
- SLC6A12 (solute carrier family 6 member 12)
- SLC39A9 (solute carrier family 39 member 9)
- ARPP21 (cAMP regulated phosphoprotein 21)
- NALF1 (NALCN channel auxiliary factor 1)
- IKZF2 (IKAROS family zinc finger 2)
- ZDHHC13 (zDHHC palmitoyltransferase 13)
- TTC33 (tetratricopeptide repeat domain 33)
- INHBA (inhibin subunit beta A)
- PPARA (peroxisome proliferator activated receptor alpha)
- TLR5 (toll like receptor 5)
- POLR1C (RNA polymerase I and III subunit C)

Decreased expression (43):
CCDC86, NGRN, CHST2, DNASE1, ANGPTL2, ENOSF1, MAN1A2, LCP2, ORC1, MKNK1, APLNR, VDAC1, TENT5C, COL15A1, PLS1, NSUN5, CHST11, ATP5ME, MYO1A, PTGDR2, ITGB2, VEGFB, SNX1, FZD5, MMP12,
ASIC1, FA2H, SLA, CD163, CRTC3, SIK1, CIB1, PEX14, KNTC1, RALB, PDE8B, RNF128, APOBEC1, BTBD1, ZNF589, ADA, PEBP1, SLC6A8

Gene list: BRD-K29655991
